# LJP009 MCF7 24H-JWE-035-10

Organism: Homo sapiens
Source: Enrichr library LINCS L1000 Chem Pert
Set type: genes differentially expressed after treatment with a drug or compound
Resource: https://clue.io/

Up-regulated or higher (165):
MT1X, UBE2H, STOM, REEP1, TSC22D3, FLRT3, H2BC12L, FAM117A, ERBB2, IFI27, HBP1, STON1, NEU1, CYP1B1, SQSTM1, NOSIP, DNAJC6, BTG1, CAMK2N1, SLC5A6, CCDC92, HMOX1, CTSA, BEX1, HLA-G,
S100P, NRCAM, RAI2, NEBL, RGS2, CDKN1A, PINK1, SRPX, STC1, JAK1, CEMIP2, CYP1A1, PALLD, CD55, ENAH, PEG10, GLRX, DUSP1, BTG2, OSR2, FOXO4, NCAM1, ALDOC, DUSP5, CDK5RAP3,
PPIC, SELENOP, CCN2, MMP7, TNFRSF21, SOX4, EPAS1, GNB5, CES1, SOX9, H2AC6, TM4SF20, RHOB, ISG20, TENT5A, WSB1, CLU, MYO6, MMD, STX12, CYB5A, BNIP3L, MT1H, MAP4K4, AKR1B10,
MFAP5, ACKR3, ZBTB35, ARHGEF3, KIF2C, SF3B1, SKAP2, SERPINA3, RRAGC, KDM3A, HSPA1A, ITGB5, TAX1BP1, SMAD3, H2AC11, PLCG2, TXNRD1, HECA, KLHL24, PPP3CA, SRGN, WDTC1, H4C8, H1-2, TRIM33,
TFPI, HOXA5, CD47, COL15A1, H2BC7, MAPRE2, DEPP1, VNN1, HLA-E, TXNIP, COLEC12, GOLGA8H, CYFIP2, WASHC4, TSKU, SLC12A2, AKAP8L, QPCT, PDCD4, BASP1, HLA-B, SLC16A6, GNS, H3C10, CDIPT,
SNX2, LPIN1, IRS1, H2BC21, WIPI1, GPNMB, RNF103, ABCC5, YPEL5, AAMDC, STXBP1, ADAMTS5, CD36, TBC1D9, CTSL, GSN, TBX3, ADAMTS1, FABP4, IFI6, GRN, FOXO3, SPINK2, PRAF2, CCNG2,
CHGB, PCSK5, PECAM1, CIRBP, UBR4, H2BC12, MICAL1, ARHGAP29, GATA3, DDIT4, VCL, SAT1, GSTM3, MKRN1, ITM2B

Down-regulated or lower (127):
ADD3, ADH1C, ADISSP, ADORA2B, AK4, ANK2, APOBEC3B, ARHGDIA, AUTS2, B3GNT1, BANF1, BDH1, BEX4, CA12, CALML3, CALR, CAPN1, CCL19, CCNA2, CCNB2, CCND1, CD48, CD58, CDCA4, CDH2,
CDK1, CENPU, CHEK2, CHI3L1, CHORDC1, COCH, COL1A2, COL3A1, CXCL12, CXCL14, CYP2J2, DCK, DEPTOR, DLK1, DSCC1, DTL, EED, EREG, ESRP1, FABP5, FEN1, FGFR3, FIS1, GGH, GINS1,
GINS2, HMGCS2, HNRNPUL1, HOXC10, HPGD, HSPA8, ICAM3, IGFBP7, IGKV4-1, ITM2A, JADE2, KCNMA1, KIF14, LDHB, LIG1, LMNB1, LOX, LPAR1, MAD2L1, MAL, MAPK13, MCAM, MCM2, MCM5, MREG,
MRPL16, MRPS12, MRPS2, MTHFD1, MUC16, MUC4, NETO2, NIBAN1, NME4, NR1H2, P3H2, PCLAF, PCNA, PDE4A, PDLIM1, PHLDA1, PIGB, PKM, PLAT, PLSCR1, POLE2, POP4, PPIF, PYCR1, RAD51AP1,
RBP1, RFC4, RFC5, RHOBTB3, RPS21, S100A2, S100A9, SERPINA1, SKP2, SLC27A2, SLC4A4, SPARC, SPDEF, SPRY2, TMEM109, TMPO, TPSAB1, TRA2B, TREM1, TSPAN4, TSPAN6, TUBB, TYMS, USP1, XBP1,
YWHAE, ZWINT
